Organism: Homo sapiens
Source: CM4AI KOLF21J CRISPRi Gene Perturbation Atlas, Harmonizome

Up-regulated genes (220):
CARD18, TXNDC8, PABIR1, CCDC195, TCN1, OIP5, IL2RB, RRM2, TMPRSS12, ZNF791, RIMBP3C, DAO, MOG, TTC36, LILRB3, CDCP2, PRSS55, CHADL, PHOX2A, PSMB2, TMPRSS15, WFDC8, GPRASP3, PLK5, ARL2,
CPLX4, BPIFB4, TMEM86B, PENK, RAB33B, OR6A2, RPL41, DNAAF10, TRIM55, IGBP1, ST13, ACTG1, FBXO38, OR6C68, HOXB1, PAQR7, TBX5, FOXG1, GIPC3, ERAS, ZNF879, SP2, DOK7, PLA2G2C, KCNJ15,
RGPD4, TAS2R3, NANP, PRR29, UPK3A, MYLK2, CLEC2A, EAF1, TSPAN7, TOMM7, IL12B, NOSIP, HSF4, ZNF41, AMIGO3, PRSS57, CEMP1, DOK2, EIF3C, ALG10B, TPPP, PDZD9, TAS2R46, NRROS, IRX5,
USH1G, SLC16A3, FAIM2, SERPINB3, BTG2, WDR87, LMOD3, C2CD4B, NRAP, ULBP3, SYNPO, RPL24, KCNA5, TK1, TRPM8, MAP2K3, SECISBP2, SLC12A3, CDH22, CSTA, ITIH2, PLPP4, RPS28, SLC22A9, FGF4,
ANGPTL3, RPRM, SNX3, SELENOV, PPP2R2B, ENPP6, SVBP, FRG2C, ZNF550, HLA-A, S100G, RTL9, RPS21, SNRPE, SLC5A9, C3orf38, STPG3, CD34, AQP1, USP36, KRTAP13-4, CPSF4L, UCHL3, RNF126, APOL1,
RPL36, CCDC150, NDRG1, TMEM72, TP63, OR13G1, SPATA31G1, HRG, ALB, ASCC2, TMEM40, SYTL4, KCNE4, AASDH, TRIM74, TCF3, TXLNB, TRIM60, ERICH2, SAA1, BARX2, SLC7A4, CD274, SCGB3A1, CEACAM6,
S100A3, GOLGA6D, KCNK3, TMIGD2, ACY3, HS3ST6, CLTC, CD300LF, PARVG, ACTR3C, ADH1A, MPIG6B, ATL1, NANOS2, KCNJ9, CFAP97D2, UCP3, ARL13A, DHH, C20orf144, SIGLEC1, KLK15, NQO1, PPY, GADL1,
STMN3, TEKT2, PRSS37, HTRA4, SLC36A2, KCNT1, PKDREJ, SPMIP10, CCR6, CFH, SNRPD2, ZNF556, HHLA2, SLC6A12, APOA5, PDGFC, CDRT15L2, NMNAT2, ELOA2, ACVRL1, PAX4, SPATA22, C5orf46, PHC3, EIF4A1,
ZNF648, UBR2, CFL1, APOBEC1, VSNL1, SLC36A3, VAX2, IRAG2, FUNDC2, SLC10A7, TBC1D3I, OR56B2, TSGA13, STEAP2, CPNE6, CPT1A, USP19, CTXN3, PITRM1, C6orf118

Silenced gene: UQCC3
